Lead (II) Acetate-600 mg/kg in Saline-Rat-Liver-0.25d
Rattus norvegicus, Enrichr library DrugMatrix

Set type: genes differentially expressed in rat or human cells and tissues after a compound
Resource: https://ntp.niehs.nih.gov/drugmatrix/

Up-regulated or higher (310):
A2m, Aadac, Acadm, Acsl4, Acsm2, Adora3, Agt, Ahcy, Akap4, Akr1c14, Akr1d1, Akr7a3, Alb, Ang, Apoa1, Apoa5, Arg1, Arpc1a, As3mt, Asgr2, Tat, Atp1b1, Atp5f1a, Atp5f1c, Atp5mc1,
Atp5mc3, Atp5mf, Atp6v0b, Atp6v1h, Brk1, Btf3, C1qa, C1qc, C2, C5l1, Cavin3, Ccl22, Cct2, Cd3d, Cdc50a, Cdo1, Cept1, Cfap20, Chpt1, Chst10, Churc1, Cisd1, Clta, Cmbl, Commd5,
Cops9, Cpt1a, Creld2, Cstb, Cxcl1, Cyb5a, Cyp1a2, Cyp2c6, Cyp2j3, Cyp3a18, Cyp3a23-3a1, Cyp7a1, Dapk1, Dnaja2, Dus1l, Echdc2, Eef1b2, Eef1e1, Eif2s2, Eif3g, Eif4a1, Eif5, Emc3, Ephx1, Esd,
Etfb, Fabp1, Fads1, Fads2, Fam162a, Farsb, Fetub, Fkbp11, Fmo5, Fth1, Gabarap, Gadd45gip1, Gars1, Gbe1, Gc, Gch1, Gclc, Gclm, Ghdc, Gk, Glod5, Glrx3, Glul, Glyatl2, Gnpnat1,
Gsta2, Gsta3, Gstp1, Gstt3, Gusb, Hadh, Hao2, HIAT1, Hmgb1, Hp, Hspa5, Hspa8, Hypk, Ibsp, Icam1, Immt, Insig2, Irf2bpl, Itih4, Ivns1abp, Kcna2, Kdelr2, Klf15, Klf9, Kmo,
Lage3, Lamtor2, Ldha, Ldhal1, Lgals8, LOC679725, Lrpap1, Ltap1, Lyplal1, Manf, Marchf6, Mat2b, Me1, Memo1, Mgst1, Mif, Mogs, Mrpl18, Mrpl41, Mrps18b, Mrps23, Mrps28, Mrps33, Mrps35, Mrps5,
Msrb1, Mterf4, Mtss1, Ndfip1, Ndufa5, Ndufb11, Ndufb5, Ndufb7, Ndufb8, Ndufs2, Nifk, Nlgn2, Nob1, Nop10, Npc2, Nqo1, Nubp1, Nudt4, Nupr1, Os9, Osgin1, Pabir1, Pah, Park7, Pbld1,
Pck1, Pdcd2, Pdcd6, Pecr, Pef1, Perp, Pet100, Pfdn1, Pgcka1, Phb2, Pkdcc, Plau, Pc, Pold4, Polg2, Pon1, Pon2, Pop5, Popdc2, Ppa1, Ppcs, Ppp1r3c, Ppp2cb, Prdx1, Prdx2,
Psat1, Psma2, Psma5, Psmb10, Psmb4, Psmd3, Psmd6, Psme1, Ptcd3, Pts, Pxmp2, Pxmp4, Rab5if, Rad23b, Ran, Rarres2, Rbbp7, Rbis, Rcl1, Retreg1, Rexo2, RGD1561181, RGD1563521, RGD1565157, Rida,
Rnase4, Rnf139, Rpl10, Rpl10a, Rpl12, Rpl18, Rpl23, Rpl29, Rpl32, Rpl35a, Rpl39, Rps10, Rps11, Rps15, Rps17, Rps19, Rps20, Rps3a, Rps5, Rps6, Rps8, Rpsa, Rsl1d1, Rtcb, Sar1b,
Sdhb, Selenof, Selenoh, Selenop, Selenow, Sephs2, Serpina10, Serpina3c, Serpina3n, Sert1, Sertad1, Sfr1, Slc22a18, Slc25a33, Slc38a2, Smad5, Snx5, Son, Sorbs1, Sqor, St3gal6, Sult2a1, Tars1, Tbca, Tceal8,
Tcp1, Tfrc, Tgoln2, Timm10, Tm4sf4, Tmed2, Tmed7, Tmem11, Tmem150a, Tmem205, Tmem256, Tsku, Txn1, Txndc15, Tyrobp, Uba2, Ubl3, Ugdh, Ugp2, UGT1A6, Uqcc2, Uqcrc2, Uqcrh, Usp5, Vkorc1,
Vmp1, Vps29, Vps51, Wdr12, Wfdc2, Xpo1, Ywhah, Zc3h15-ps3, Zfand6, Zfp354a

Down-regulated or lower (290):
Prph Sec31a Lias Ccdc47 Coa5 Use1 Acadvl Clec4f Pdia4 Mgat4b Bsg Slc25a30 Sult1a1 G0s2 Mst1 Sult1e1 Papss2 Dmgdh Cd74 Stap2 Adi1 Xylb Depp1 C4bpa Cdc42
Gnmt Ccl6 Pdia5 Eef2 Upb1 Maob Ctdsp1 Nedd8 Msmo1 Chrnb3 Cpb2 Copb2 Echs1 Mpst Slc39a4 Cyp2f4 Pmvk Hsd17b2 Hadhb Wbp1l Acads Isca2 Alad Fabp7 Stat2
Erlin1 Myh9 Cyp2c11 Sod1 Akr1a1 CES5 Fbxw5 Urah Hacl1 Xpo7 Mbl1 Amacr Egfr Cyp2c22 Bkgd Clp1 Acyp1 Map2k5 Zfp36l1 Atp5f1d S100b Bri3 Inmt Canx Itih3
Abcc6 Bmp1 Nherf1 Pgam1 Ces1c Psma1 Fcgrt Srsf5 Rpl6 Mtarc2 Slc27a2 Tmed9 Fh Rcbtb2 Unc50 Abhd14b Sec11a Mrfap1 Ftcd Haao Cideb Hspe1 Sdc2 Slc22a7 Lyve1
Uox Thada Dhrs1 Nfe2l2 Cd63 Btbd2 Acsl1 Myd88 Mfn2 Tpt1 Swi5 Hmgcs1 Agxt2 Slc7a9 Ube2b Gamt Gucy1b2 Rnf10 Slc2a2 Apoe Nsdhl Lypla2 Ip6k1 Tmem218 Tmbim6
Ppp2r1b S100a16 Slc25a10 Pttg1ip Ndufb10 Prkd3 LOC498277 Grpel1 Dpys Cmc1 Adipor2 Desi2 Crem Hsd17b6 Naxd Snw1 Lcat Ddc Srrm2 HSD3B SULT1C1 Pgrmc1 Tram1 Nrep Carhsp1
Nfib Rbm25l1 Nit1 Cbr4 Rbp1 Tmem50a Tspan12 Hsd3b7 Cd302 Ndufs7 Slc25a20 C13h1orf115 F10 Tle5 Cope Snrpel1 Bpnt1 P4hb Ak3 Pex19 Aldh3a2 Serpina3m Hrg Dlc1 Eif4e2
Plpp3 Lrp1 Apoc1 Ca3 Cyp2a2 Hnrnpm Cyp2e1 R3hdm2 Ethe1 Azgp1 RT1-Da Tmem176a Adh1c Apoa2 Vtn Fmo1 Cdh1 Plg Atp5pb Acly Prdx4 Comt Enpp1 Pdia3 Sub1
Cmpk1 Wbp2 Cp Acox1 Acy1 Rab11a Acox2 Arf5 Oaf Tubb4b Retsat Calm3 Lamp2 Ctsc Gpr21 Ubqln1 Csad Hmgn1 LOC100125365 Atp5mc2 Ncl-ps1 Slc38a3 Dab2ip Ptgr1 Sparc
Mat1a Stac3 Npm1 Apcs Acp2 Srd5a1 Rbm8a Urod Nedd4 Nipsnap1 Alas2 Pemt Mocs1 C18h18orf32 Ppp1cc Proc Sds Otc Dnase1l3 Ap2m1 Kynu Spp2 Mtarc1 Serpind1 Kank1
Cxxc5 Anp32a Lsr F5 Enpep Idi1 Stradb Aspg Slc10a1 G6pc1 Nme3 Psmd11 C3 Mpnd Gys2 C9 Ca5a Gjb1 Orm1 Eci3 Fah Sparcl1 Suclg1 Acaa1b Txnip
Bckdhb Erp29 Adtrp Gda Nr1h4 Xirp1 Fasn Cycs Scp2 Clu Emc10 Atp13a1 Enpp2 Ivd Smpd1
